# LJP006 LNCAP 3H-linifanib-10

Organism: Homo sapiens
Source: Enrichr library LINCS L1000 Chem Pert
Set type: genes differentially expressed after treatment with a drug or compound
Resource: https://clue.io/

Up-regulated or higher (53):
NLGN4X, KRT13, NELL2, IFI6, GSTT1, NFIL3, ROBO1, LYN, NEFL, GPM6A, MOXD1, ITM2A, TFPI, PCCB, PRKCB, CD300A, LCN2, ID2, CFH, TMEM35A, GLUL, SORD, LUM, SCG2, TSPAN8,
C7, LRRN3, PLAC8, HAMP, DES, NPTX2, MATN2, HBB, NTS, IFITM1, NR2F2, TM4SF4, ID1, P3H2, WFDC1, GADD45B, ASPN, EPHA3, PIR, QPCT, CXCL8, ITM2C, EIF5A, ACP3, LTA4H,
S100A8, ARHGDIB, HAL

Down-regulated or lower (46):
- ADAMTS5 (ADAM metallopeptidase with thrombospondin type 1 motif 5)
- ADIPOQ (adiponectin, C1Q and collagen domain containing)
- ANPEP (alanyl aminopeptidase, membrane)
- ARID4B (AT-rich interaction domain 4B)
- ARID5B (AT-rich interaction domain 5B)
- AZGP1 (alpha-2-glycoprotein 1, zinc-binding)
- BAZ1A (bromodomain adjacent to zinc finger domain 1A)
- CA12 (carbonic anhydrase 12)
- CCNE2 (cyclin E2)
- CCNF (cyclin F)
- CD52 (CD52 molecule)
- CDC25A (cell division cycle 25A)
- CDCA4 (cell division cycle associated 4)
- CDKN1B (cyclin dependent kinase inhibitor 1B)
- CEACAM6 (CEA cell adhesion molecule 6)
- DENND1B (DENN domain containing 1B)
- EHF (ETS homologous factor)
- FERMT2 (FERM domain containing kindlin 2)
- GPNMB (glycoprotein nmb)
- HERPUD1 (homocysteine inducible ER protein with ubiquitin like domain 1)
- IGHM (immunoglobulin heavy constant mu)
- IGKV1-5 (immunoglobulin kappa variable 1-5)
- JMJD6 (jumonji domain containing 6, arginine demethylase and lysine hydroxylase)
- KAT6A (lysine acetyltransferase 6A)
- LRIF1 (ligand dependent nuclear receptor interacting factor 1)
- MED13 (mediator complex subunit 13)
- NUP62 (nucleoporin 62)
- PDHX (pyruvate dehydrogenase complex component X)
- PER2 (period circadian regulator 2)
- SAV1 (salvador family WW domain containing protein 1)
- SCGB2A2 (secretoglobin family 2A member 2)
- SERPINE1 (serpin family E member 1)
- SLC20A1 (solute carrier family 20 member 1)
- SLC5A3 (solute carrier family 5 member 3)
- SOX9 (SRY-box transcription factor 9)
- SPRED2 (sprouty related EVH1 domain containing 2)
- STC2 (stanniocalcin 2)
- STX3 (syntaxin 3)
- TFAP2C (transcription factor AP-2 gamma)
- TGIF1 (TGFB induced factor homeobox 1)
- TIPARP (TCDD inducible poly(ADP-ribose) polymerase)
- TNFRSF10B (TNF receptor superfamily member 10b)
- TRIM44 (TRIM family member 44)
- TUBB6 (tubulin beta 6 class V)
- ZNF217 (zinc finger protein 217)
- ZNF232 (zinc finger protein 232)
